# HU-210

Organism: Homo sapiens
Source: Enrichr library LINCS L1000 Chem Pert Consensus Sigs
Set type: genes differentially expressed after treatment with a drug or compound
Resource: https://maayanlab.cloud/sigcom-lincs/#/Download

Up-regulated or higher (245):
TRAF3IP2, CDH2, MT1E, MT1HL1, P3H2, HOMER3, FOLR1, PLOD2, VCAN, HP, PFKP, AZU1, EREG, EIF5, PON2, ADD3, EPHX1, RUBCNL, IRS2, ORC1, PXDN, DPEP3, AOX1, CPE, CXADR,
RELB, ADAT1, SARAF, GCH1, S100A6, ARNT2, MEIS1, CD81, APOA2, RGCC, CFB, YME1L1, PIK3CD, MAGEA4, CXCL9, CAVIN3, APOC2, KLF2, QDPR, MT1X, SLC39A14, FGB, FLOT1, STC1, AGT,
OAS1, CXCL6, CXCL10, KRT23, ST6GALNAC5, SPOCK2, FGG, LOX, TDO2, SLCO4C1, PHF11, PCK1, CCL20, CRABP1, APOH, COL1A2, PDGFRA, ELANE, S100A10, RRAD, FZD6, MMP1, P4HA1, FGF2, IRF8,
SULF1, TNFSF10, PIGT, DIPK1A, FABP1, PDIA6, ANXA2, APOB, ID3, RPN2, STAR, SELENBP1, PBX3, JADE2, CFAP298, SNRPB, ACOX2, IFI16, NUCLEOLIN, DNMT3A, SDC4, C3, TMEM255A, SERPINA3, FTO,
ISG15, POU2AF1, ALDH5A1, ITIH2, PON3, IFIH1, PTX3, FMOD, ROBO1, LAMA3, KLF4, TNS3, NR1H4, RNF128, PRTN3, B4GALT4, VLDLR, SGK1, HSPA5, PCDH9, TRIM22, AFP, SCGB2A2, FGFR4, TNFAIP3,
MT1F, CYP4B1, KRT7, CYB5A, MT1G, SST, HAT1, CST3, SLC22A4, ANG, CXCL2, DEFB1, SCGB2A1, OAT, DRAM1, GPC3, MT1H, TLR4, AK4, WFDC2, LUM, ID1, NEBL, ISG20, SGCE,
TARBP1, NR4A2, HSPB1, VTN, AHSG, POSTN, CD40, SERPINA1, TCL1A, E2F2, GSTA1, ADAM10, AZGP1, FABP6, IKBKE, SERPINE2, FERMT1, PDE4B, RAI2, IRAK3, IL7, ALB, STC2, AMBP, TFRC,
DDX21, HRK, SPIB, RNASE2, COL1A1, NTS, TNFRSF11B, PLLP, CTSE, LASP1, ADIRF, DOK5, MSLN, NR3C1, PLCB4, PAK1, AHSA1, GNAI1, PAPSS2, SYBU, GPX2, SPATS2L, PLK2, SLC3A1, SLC2A5,
ALOX5AP, MS4A3, CEACAM6, MT2A, MX2, IFIT1, ID4, TF, KCNK12, DHCR24, PROM1, UGT2B28, NUSAP1, RAB32, VPREB1, IFRD2, APOC3, APOA1, ITGB1BP1, PFKL, PRSS12, KRT81, SERINC3, FOSB, SCGB1D2,
UGT2A3, MX1, OPTN, TNFRSF10B, VSNL1, SUMO3, PGAM1, CLDN10, UPF3A, C1RL, RND3, CITED2, MAMLD1, SCPEP1, OLR1, LYN, SLC2A3, PPOX, PDZK1, CDH1

Down-regulated or lower (246):
A2M, ABHD2, ABHD6, ACACA, ACP5, ACTA2, ACTG2, ACTN2, ADARB1, ADO, AGR2, AKAP12, AKR7A2, AKR7A3, ALDH1A2, ALDH1A3, ALDH4A1, AMD1, AP5M1, ARG2, ARMCX3, ARPP19, BCR, CA12, CADM1,
CALD1, CASP10, CAVIN1, CCDC86, CD244, CD300A, CD8A, CD96, CIT, CITED1, CKB, CLDN4, CLMN, CNN1, COG5, COLEC12, COX7A1, CPVL, CRIP2, CSTF2T, CTSW, CUX2, CXCL14, DAPK1, DEGS1,
DES, DLC1, DLD, DNAJC12, DNASE1L3, DOCK4, DTL, DUSP5, EGR2, EIF1AY, ENTPD1, FABP5, FAM3C, FASN, FBN2, FCGR2B, FGFBP1, FGFR1, FLNC, FRMD4B, FUCA1, G6PD, GALNT11, GDF15, GIMAP4,
GIMAP6, GNAS, GPR137B, GPR88, GSTM3, GTSE1, GUCY1A1, HMG20B, HOPX, HOXC6, ICAM2, IDH2, IQCE, ISLR, ITGAX, ITM2A, JAM3, KDM5D, KLF10, KLHDC10, KLHL21, KLK11, KLK2, KLK3, LAMB1,
LAMP5, LCN2, LDB2, LGALS1, LMO2, LMO3, LMOD1, LPCAT1, LPIN1, LPP, LRBA, LYPLA1, MACF1, MAD2L1, MAFB, MAL, MALL, MBP, MCOLN1, MEPCE, MERTK, METTL9, MFAP4, MFNG, MFSD12,
MGLL, MIOS, MNT, MRTFB, MSMB, MYBPC1, MYH11, MYLK, NBL1, NCAPD3, NDUFA5, NELL2, NES, NFATC1, NFIB, NNAT, NPY1R, NRCAM, NUDT11, NXN, OPN3, PAGE4, PALLD, PCP4, PDGFC,
PDLIM3, PHTF2, PIK3R1, PKP1, PLA2G7, PLBD1, PLN, PNMA1, PNMA8A, POLR2I, POLR2L, PPBP, PRF1, PRR5, PRR5L, PTP4A3, RAB11A, RAB11FIP2, RAB40B, RAB9A, RABGAP1L, RAMP1, RDX, RERE, RGS10,
RGS2, RHOB, RHOBTB3, RNASE1, RNF144A, RPS4Y1, RPS6KA5, RREB1, SAMSN1, SASH1, SFN, SH3GL3, SIDT2, SIGLEC15, SIM2, SIRT3, SLAMF7, SLC12A7, SLC16A6, SLC26A2, SLN, SMS, SMTN, SNRK, SORD,
SPARCL1, SPINK2, SPINK5, SPON2, SPRY1, SRC, SRPK2, SRPX, ST3GAL5, STAB1, STARD13, STAT4, STUB1, STX12, SUV39H1, SYNM, SYT1, TBL1X, TGFBR2, TGM2, THUMPD1, TIMM9, TM9SF3, TMEM164, TMEM168,
TMEM260, TRRAP, TSPAN13, TSPAN4, TYROBP, UBE2S, VCL, VWF, WASL, WLS, ZBTB20, ZFHX4, ZMAT3, ZMAT4, ZNF12, ZNF146, ZNF185, ZNF264, ZNF277, ZNF329, ZNF586
